Gene list: CPD003 MCF7 6H-aminocaproic acid-10.0
Species: Homo sapiens
Database: Enrichr library LINCS L1000 Chem Pert
Set type: genes differentially expressed after treatment with a drug or compound
Resource: https://clue.io/

Up-regulated or higher (52):
- ABHD2 (abhydrolase domain containing 2, acylglycerol lipase)
- ADRA1A (adrenoceptor alpha 1A)
- AKAP13 (A-kinase anchoring protein 13)
- AMFR (autocrine motility factor receptor)
- AMT (aminomethyltransferase)
- AMZ2 (archaelysin family metallopeptidase 2)
- ARF6 (ARF GTPase 6)
- ATXN7L1 (ataxin 7 like 1)
- B3GALT1 (beta-1,3-galactosyltransferase 1)
- C2orf42 (chromosome 2 open reading frame 42)
- C6orf62 (chromosome 6 open reading frame 62)
- CACNA1F (calcium voltage-gated channel subunit alpha1 F)
- CALM1 (calmodulin 1)
- CAMKK2 (calcium/calmodulin dependent protein kinase kinase 2)
- CASKIN2 (CASK interacting protein 2)
- CCND2 (cyclin D2)
- CD164 (CD164 molecule)
- CD28 (CD28 molecule)
- CD4 (CD4 molecule)
- CD86 (CD86 molecule)
- CDH2 (cadherin 2)
- CENPN (centromere protein N)
- CEP104 (centrosomal protein 104)
- CNNM3 (cyclin and CBS domain divalent metal cation transport mediator 3)
- CPNE6 (copine 6)
- CRB1 (crumbs cell polarity complex component 1)
- CRHR2 (corticotropin releasing hormone receptor 2)
- DCTD (dCMP deaminase)
- DHRS12 (dehydrogenase/reductase 12)
- DOK4 (docking protein 4)
- DUSP7 (dual specificity phosphatase 7)
- EIF1B (eukaryotic translation initiation factor 1B)
- EIF4EBP1 (eukaryotic translation initiation factor 4E binding protein 1)
- FAM50A (family with sequence similarity 50 member A)
- GABRP (gamma-aminobutyric acid type A receptor subunit pi)
- GCAT (glycine C-acetyltransferase)
- GET1 (guided entry of tail-anchored proteins factor 1)
- GM2A (ganglioside GM2 activator)
- GOSR1 (golgi SNAP receptor complex member 1)
- GPATCH8 (G-patch domain containing 8)
- GRB10 (growth factor receptor bound protein 10)
- H2BC4 (H2B clustered histone 4)
- HESX1 (HESX homeobox 1)
- HNRNPL (heterogeneous nuclear ribonucleoprotein L)
- HRK (harakiri, BCL2 interacting protein)
- MDN1 (midasin AAA ATPase 1)
- NET1 (neuroepithelial cell transforming 1)
- NFIB (nuclear factor I B)
- RASA1 (RAS p21 protein activator 1)
- RBM12B (RNA binding motif protein 12B)
- TAF1A (TATA-box binding protein associated factor, RNA polymerase I subunit A)
- ZNF862 (zinc finger protein 862)

Down-regulated or lower (87):
CNOT3, NQO2, NPAS2, FBXO9, MFNG, HLA-DRA, PHC1, RBM15B, ATP2B2, RPA1, CDK16, MNAT1, EPAS1, ANKRA2, HTR5A, EYA2, ACSL1, DLEC1, IFI44L, ADCY9, MICALL1, NPEPL1, PRKCI, MIIP, CACNB2,
PRRC2C, TGFBR2, FFAR2, ZNF148, ATP2B1, ADK, CHRNG, DCAF11, LOX, CST8, ACLY, RFPL2, ID4, TAF4, CTNNA1, HUNK, PTGDS, PRAF2, BNIP3, CXCR5, IL17RC, SYNRG, PLXNA1, EID1, NISCH,
KLHL21, BEX4, ABR, CUL9, PLEKHH3, BHMT2, CDT1, PIK3R4, COPE, EFCAB11, INHBA, OGDH, IMPDH1, RB1, DPT, TEAD3, LOC100508797, PTPRO, CTTN, IL27RA, DYNLT3, PPP1R14B, CNOT8, RPL18, FRZB,
NALF2, EIF1AX, HSPG2, VAV3, PTPRC, RREB1, EDA2R, NRG1, APEX1, PKLR, DKFZP434A062, WASHC3
